Organism: Mus musculus
Source: Enrichr library RNAseq Automatic GEO Signatures Mouse
Set type: genes differentially expressed between conditions of a GEO RNA-seq study

Up-regulated or higher (250):
1700048O20Rik, Abcg1, Abhd2, Ace, Acp3, Adam8, Adamts3, Adcy8, Amdhd2, Amigo2, Ank3, Ankrd6, Anks6, Antxr2, Apobr, Apod, Arap1, Arg2, Arhgap6, Arhgdib, Arid3b, Armcx1, Arxes2, Asph, Asxl3,
B3galnt1, Bcat1, Bgn, Bhlhb9, Bhlhe22, Birc3, Blnk, Brdt, CAAA01147332.1, Cacna2d1, Capn6, Casp3, Ccl2, Ccl7, Ccl8, Cd82, Cela1, Cfap20dc, Chic1, Chn1, Chrm3, Chrna1, Clec14a, Clec1a, Clec9a,
Col18a1, Col6a3, Cpt1c, Crabp1, Cracr2a, Crhr1, Crip1, Crmp1, Csgalnact1, Cspg4, Cstpp1, Ctsl, Ahrr, Cytip, Cyth3, Dab2, Dcn, Dkk2, Dlgap1, Dnm1, Ecscr, Edil3, Efemp1, Eif4e3, Elapor2,
Eml1, Eml2, Eml5, Emp1, Enpp2, Entrep3, Ermp1, Esp18, Etv1, Evi2a, Fam167b, Fam78b, Flrt3, Fmo6, Foxf1, Foxg1, Fuom, Fut8, Gas7, Gata3, Gcnt1, Gjb5, Glp1r, Gm16072, Gm29516,
Gng2, Gpr149, Gprc5b, Gramd1b, Gramd4, Grem1, Gria1, Grid1, Gsdmd, Gspt2, Hopx, Hoxb2, Hoxb3, Hpse, Hs3st5, Hsf4, Hspa12a, Dap, Igf2r, Igfbp6, Il18rap, Il1rap, Il2rg, Ivd, Kcnab2,
Kcnk5, Kctd4, Krt18, L1cam, Lmo1, Lrch2, Lrig1, Lrig3, Ltbp4, Lxn, Ly9, Fez1, Maf, Magee1, Majin, Mamld1, Mamstr, Maoa, Mctp2, Mgmt, Mmp1a, Mmp1b, Morn4, Mrps6, Nid1,
Nptxr, Nr1h5, Nrxn1, Ntpcr, Nudt9, Nynrin, Oaf, Pcdh1, Pcdhga10, Pdlim4, Pdpn, Pear1, Pianp, Piezo2, Piwil2, Pla2g7, Plpp3, Plxdc1, Plxna4, Podnl1, Pou2af3, Prdm5, Prelid2, Prickle2, Prrx1,
Psg20, Ptchd1, Ptger3, Ptges, Ptgir, Tns1, Ranbp17, Rarres1, Rftn1, Rgcc, Rgs3, Ripk3, Ror2, Rtl8b, S100a10, S100a4, Sack1f, Scara5, Scfd2, Sema5a, Sema6d, Septin9, Serpinf1, Sh2d5, Sh3bgrl3,
Sigirr, Slc16a3, Slc16a9, Slc18b1, Slc22a15, Slc2a1, Slc4a8, Slfn10, Sox5, Spata13, Spry4, St3gal1, St6galnac3, Stac2, Sting1, Stn1, Tafa1, Tbcel, Tbkbp1, Tceal1, Tceal8, Tenm4, Tfap2c, Tgfbi, Tgfbr3,
Tgif2, Them6, Tm4sf1, Tmem176b, Tmem26, Tnfaip2, Tnfaip6, Tnfrsf26, Tnfrsf9, Tspan11, Tsx, Ttc39c, Twist2, Uaca, Ubtd1, Ucp2, Uggt2, Ugt1a7c, Usp46, Vstm5, Wnt5a, Xkr5, Xylt1, Zc4h2, Zfp334

Down-regulated or lower (250):
1700009N14Rik 3830403N18Rik Abcg2 Acta2 Actr3b Adamts2 Adamtsl3 Adamtsl4 AIM1 Ajuba Akap17b Aldh2 Amotl2 Ankrd1 Anxa3 Arl4d Asb2 Asb4 Atp1b1 B3galt1 Basp1 Bche Bmp4 Cacng7 Cadps2
Ccdc125 Ccn1 Ccnd2 Cdc42ep3 Cdk18 Cdon Cdsn Chst11 Chsy3 Cib2 Clip4 Clmn Cnksr3 Col11a1 Col2a1 Col5a2 Coro6 Crim1 Ctla2a Cttnbp2 Daam2 Dact2 Dbn1 Ddah1 Dipk2a
Dlk2 Dlx5 Dmrt2 Dmxl2 Dtna Dysf Edn1 Eif1ad7 Eno3 Epb41l3 Epha4 Ephb6 Ephx1 Eya1 Eya4 Fat1 Fat4 Fbxo17 Fgf13 Fhdc1 Fhl1 Foxd1 Fzd6 Gabre Gadd45b
Galc Gas6 Gata2 Gata4 Gm15217 Gm2897 Gm3164 Gm3173 Gm3298 Gm3411 Gm3558 Gm3629 Gm3636 Gm378 Gm649 Gm9996 Gnai1 Golim4 Gprin3 Grhl1 Gria4 Gvin-ps3 Gvin-ps4 Gvin1 Gvin2
Hmgcll1 Hnf1b Hoxa3 Hoxb13 Hoxb6 Hoxb8 Hoxb9 Hs6st2 Id2 Ier5l Ifitm10 Igfbp2 Igfbp7 Ikzf2 Irx5 Isl1 Itih2 Jak2 Jph2 Jup Kcnc3 Kcnj15 Kctd12b Khdrbs3 Kirrel3
Klhdc8a Krabd3 Lfng Lhx1 Lin28b Lingo1 Llgl2 Lmcd1 Lpl Lrfn3 Lrrk1 Mark1 Megf10 Megf6 Mpped2 Mpzl3 Mrgprb2 Mrgprb3 Mrgprb9-ps Msrb3 Mtcl3 Myo18a Ncam1 Nherf1 Nkx2-5
Npr3 Nrg1 Nrn1 Ntrk3 Nuak1 Nuak2 P4ha3 Pak6 Pakap Pard3b Pcdh9 Pcsk6 Pdk4 Perp Phldb2 Pik3c2b Pitx1 Pitx2 Pkia Pkp2 Plekhg5 Plxdc2 Pm20d2 Popdc1 Postn
Ppfia2 Pstpip1 Ptchd4 Ptprf Rab38 Ripk2 Rnd3 Rnf157 Rnf39 Rpgrip1l Rps6ka6 Runx3 Samhd1 Scamp5 Scarf2 Scn2a Scx Sema3e Sema3f Serinc2 Setbp1 Sfrp1 Sh3bp4 Sh3rf1 Sh3rf2
Shox2 Shroom2 Shroom3 Skil Slc44a2 Slc4a4 Slc6a15 Smad6 Smad9 Smoc1 Smurf2 Snta1 Sorbs2 Sorl1 Sprr2a2 Sprr2a3 Ssh3 St3gal5 St8sia4 Sync Tacc1 Tacstd2 Tagln Tcp11l1 Tent5b
Tfcp2l1 Tgfb2 Thrb Tiam1 Tmeff1 Tmem62 Trpc6 Trpv4 Tsc22d2 Tspan12 Unc5c Vit Wfdc2 Wnt10b Wwc2 Zbtb38 Zc2hc1a Zfhx4 Zfp185 Zfp57 Zfp804b Zfp991 Zfp992 Zfpm1 Zic5

Gene set: Mir-200B 200A 429 Claudin-Low GSE113162 1
Study: GSE113162
